# ethoxyquin-2559

Organism: Homo sapiens
Source: Harmonizome dataset CMAP Signatures of Differentially Expressed Genes for Small Molecules
Set type: small molecule perturbation
Association: gene-small molecule associations by differential expression of gene following small molecule perturbation
Measurement: gene expression by microarray

Increased expression (98):
ABI3BP, ACAA2, ADAM17, ADGRF1, AHCYL2, AKR1C4, ALDH1L1, ALS2CL, ARID4B, BGLAP, BIRC3, BMPR2, C1QL1, CAV2, CCDC170, CHD5, CLCA1, COL13A1, COL1A2, COMMD4, CPA4, CPED1, CRAT, CREBZF, CRY2,
CYP27A1, DCN, DDR1, DNAI4, EDNRA, ELF5, ESR1, FGL1, FOXF1, FZD7, G3BP1, GP5, GRIP2, GRM6, H2BC4, HES1, HLA-DRB4, HNRNPH1, IGH, IGSF3, ISYNA1, KCND3, KEL, KLK12, L1TD1,
LARP7, LATS1, LDB3, MAML3, MUC8, MYF5, NCAPH2, NDUFA2, NOTCH4, NPR3, NR4A2, OCA2, OCM2, PALLD, PATJ, PAX2, PGLYRP4, PIERCE1, PIP5K1B, PKP3, PPP1R37, PSG9, PTPN13, RAB40B, RAP2B,
RBFOX1, RBM5, RTN2, SAMD4A, SERPINE1, SFN, SLC12A3, SLC16A3, SLC17A2, SLC24A1, SLC35D2, SLC35F6, SOX10, SOX30, SRC, TBX6, TIMP2, TP53TG1, UGT2B28, WDR55, ZBTB20, ZNF276, ZNF467

Decreased expression (99):
- ZC2HC1A (zinc finger C2HC-type containing 1A)
- IGKV3-20 (immunoglobulin kappa variable 3-20)
- ME3 (malic enzyme 3)
- MYH15 (myosin heavy chain 15)
- HIVEP3 (HIVEP zinc finger 3)
- SLC44A1 (solute carrier family 44 member 1)
- TRMT9B (tRNA methyltransferase 9B (putative))
- GTF2I (general transcription factor IIi)
- VWA1 (von Willebrand factor A domain containing 1)
- SKA1 (spindle and kinetochore associated complex subunit 1)
- OCEL1 (occludin/ELL domain containing 1)
- PECR (peroxisomal trans-2-enoyl-CoA reductase)
- GNG3 (G protein subunit gamma 3)
- ELAC1 (elaC ribonuclease Z 1)
- SLC8B1 (solute carrier family 8 member B1)
- C14orf93 (chromosome 14 open reading frame 93)
- CDHR2 (cadherin related family member 2)
- TSPAN13 (tetraspanin 13)
- CD1D (CD1d molecule)
- H2BC15 (H2B clustered histone 15)
- BAG4 (BAG cochaperone 4)
- GNL2 (G protein nucleolar 2)
- SLC19A2 (solute carrier family 19 member 2)
- ITGA2 (integrin subunit alpha 2)
- IKZF5 (IKAROS family zinc finger 5)
- GPR27 (G protein-coupled receptor 27)
- HAAO (3-hydroxyanthranilate 3,4-dioxygenase)
- RAB13 (RAB13, member RAS oncogene family)
- JMJD4 (jumonji domain containing 4)
- ZNF32 (zinc finger protein 32)
- SMR3A (submaxillary gland androgen regulated protein 3A)
- GSDME (gasdermin E)
- CPPED1 (calcineurin like phosphoesterase domain containing 1)
- ACTR8 (actin related protein 8)
- FOXRED2 (FAD dependent oxidoreductase domain containing 2)
- FUZ (fuzzy planar cell polarity protein)
- TFAP4 (transcription factor AP-4)
- CYP27B1 (cytochrome P450 family 27 subfamily B member 1)
- PAFAH1B2 (platelet activating factor acetylhydrolase 1b catalytic subunit 2)
- KIF20A (kinesin family member 20A)
- RAB33A (RAB33A, member RAS oncogene family)
- LIMD2 (LIM domain containing 2)
- MBTPS2 (membrane bound transcription factor peptidase, site 2)
- MAP3K1 (mitogen-activated protein kinase kinase kinase 1)
- PTGIR (prostaglandin I2 receptor)
- HEMK2 (HemK methyltransferase 2, ETF1 glutamine and histone H4 lysine)
- FJX1 (four-jointed box kinase 1)
- RAB23 (RAB23, member RAS oncogene family)
- CD300C (CD300c molecule)
- VCPIP1 (valosin containing protein interacting protein 1)
- ZNF667 (zinc finger protein 667)
- RPL23AP7 (ribosomal protein L23a pseudogene 7)
- FAM184A (family with sequence similarity 184 member A)
- ZNF74 (zinc finger protein 74)
- ADGRE2 (adhesion G protein-coupled receptor E2)
- IFT56 (intraflagellar transport 56)
- PCMTD2 (protein-L-isoaspartate (D-aspartate) O-methyltransferase domain containing 2)
- TEC (tec protein tyrosine kinase)
- CDK9 (cyclin dependent kinase 9)
- AIRIM (AFG2 interacting ribosome maturation factor)
- COG4 (component of oligomeric golgi complex 4)
- CHST2 (carbohydrate sulfotransferase 2)
- AHDC1 (AT-hook DNA binding motif containing 1)
- C8orf44 (chromosome 8 putative open reading frame 44)
- ENO3 (enolase 3)
- PTGES2 (prostaglandin E synthase 2)
- CCDC86 (coiled-coil domain containing 86)
- RFPL1S (RFPL1 antisense RNA 1)
- SLFN12 (schlafen family member 12)
- ZNF701 (zinc finger protein 701)
- HSPA2 (heat shock protein family A (Hsp70) member 2)
- DSPP (dentin sialophosphoprotein)
- LINC00260 (long independently transcribed non-coding RNA 260)
- ICAM4 (intercellular adhesion molecule 4 (Landsteiner-Wiener blood group))
- RNASEL (ribonuclease L)
- TAB1 (TGF-beta activated kinase 1 (MAP3K7) binding protein 1)
- CFP (complement factor properdin)
- PDE6C (phosphodiesterase 6C)
- CBFA2T3 (CBFA2/RUNX1 partner transcriptional co-repressor 3)
- CYP2W1 (cytochrome P450 family 2 subfamily W member 1)
- ATAT1 (alpha tubulin acetyltransferase 1)
- SPR (sepiapterin reductase)
- LNPEP (leucyl and cystinyl aminopeptidase)
- LIME1 (Lck interacting transmembrane adaptor 1)
- USB1 (U6 snRNA biogenesis phosphodiesterase 1)
- CD9 (CD9 molecule)
- ELOA2 (elongin A2)
- KIF23 (kinesin family member 23)
- ALDH2 (aldehyde dehydrogenase 2 family member)
- TXLNG (taxilin gamma)
- HAMP (hepcidin antimicrobial peptide)
- ABHD17B (abhydrolase domain containing 17B, depalmitoylase)
- LTBP3 (latent transforming growth factor beta binding protein 3)
- BAHCC1 (BAH domain and coiled-coil containing 1)
- SPATA1 (spermatogenesis associated 1)
- EXD3 (exonuclease 3'-5' domain containing 3)
- LY6D (lymphocyte antigen 6 family member D)
- USP19 (ubiquitin specific peptidase 19)
- MMACHC (metabolism of cobalamin associated C)
